# SC 560

Organism: Homo sapiens
Source: Harmonizome dataset DeepCoverMOA Drug Mechanisms of Action
Set type: drug perturbation
Association: gene-small molecule associations by differential expression of gene following small molecule perturbation
Measurement: protein expression by mass spectrometry

High expression (100):
- NEB (nebulin)
- SRD5A3 (steroid 5 alpha-reductase 3)
- DOCK11 (dedicator of cytokinesis 11)
- AASDH (aminoadipate-semialdehyde dehydrogenase)
- AMD1 (adenosylmethionine decarboxylase 1)
- TUBAL3 (tubulin alpha like 3)
- BLOC1S5 (biogenesis of lysosomal organelles complex 1 subunit 5)
- PMF1 (polyamine modulated factor 1)
- LTBP1 (latent transforming growth factor beta binding protein 1)
- TMEM128 (transmembrane protein 128)
- TRPT1 (tRNA phosphotransferase 1)
- BDNF (brain derived neurotrophic factor)
- SLC1A3 (solute carrier family 1 member 3)
- CTDNEP1 (CTD nuclear envelope phosphatase 1)
- ITGB8 (integrin subunit beta 8)
- CALM2 (calmodulin 2)
- FTL (ferritin light chain)
- NFKBIA (NFKB inhibitor alpha)
- CBX7 (chromobox 7)
- FADS3 (fatty acid desaturase 3)
- FSTL1 (follistatin like 1)
- WDR19 (WD repeat domain 19)
- SS18L1 (SS18L1 subunit of BAF chromatin remodeling complex)
- TULP3 (TUB like protein 3)
- CNNM1 (cyclin and CBS domain divalent metal cation transport mediator 1)
- LZTS1 (leucine zipper tumor suppressor 1)
- COX10 (cytochrome c oxidase assembly factor heme A:farnesyltransferase COX10)
- ARL4C (ARF like GTPase 4C)
- PEX5 (peroxisomal biogenesis factor 5)
- ZSWIM1 (zinc finger SWIM-type containing 1)
- BMP4 (bone morphogenetic protein 4)
- MYPOP (Myb related transcription factor, partner of profilin)
- C15orf40 (chromosome 15 open reading frame 40)
- CDC25B (cell division cycle 25B)
- HPCAL4 (hippocalcin like 4)
- DCTN2 (dynactin subunit 2)
- TTLL4 (tubulin tyrosine ligase like 4)
- LYRM1 (LYR motif containing 1)
- PML (PML nuclear body scaffold)
- ZNF776 (zinc finger protein 776)
- TNNC2 (troponin C2, fast skeletal type)
- FIZ1 (FLT3 interacting zinc finger 1)
- ABTB1 (ankyrin repeat and BTB domain containing 1)
- CALU (calumenin)
- RBL2 (RB transcriptional corepressor like 2)
- SLC2A3 (solute carrier family 2 member 3)
- ZMAT5 (zinc finger matrin-type 5)
- MSX1 (msh homeobox 1)
- UBAP1 (ubiquitin associated protein 1)
- MMACHC (metabolism of cobalamin associated C)
- ERICH5 (glutamate rich 5)
- TMEM94 (transmembrane protein 94)
- CSTF2 (cleavage stimulation factor subunit 2)
- PPTC7 (protein phosphatase targeting COQ7)
- SLC38A2 (solute carrier family 38 member 2)
- PIH1D1 (PIH1 domain containing 1)
- GATA2 (GATA binding protein 2)
- FAM177A1 (family with sequence similarity 177 member A1)
- PIK3CD (phosphatidylinositol-4,5-bisphosphate 3-kinase catalytic subunit delta)
- VSNL1 (visinin like 1)
- USP6NL (USP6 N-terminal like)
- NCOA1 (nuclear receptor coactivator 1)
- MTM1 (myotubularin 1)
- ARMC7 (armadillo repeat containing 7)
- FKBP14 (FKBP prolyl isomerase 14)
- SERBP1 (SERPINE1 mRNA binding protein 1)
- NFU1 (NFU1 iron-sulfur cluster scaffold)
- DHRS1 (dehydrogenase/reductase 1)
- RASSF3 (Ras association domain family member 3)
- RILPL2 (Rab interacting lysosomal protein like 2)
- LSM1 (LSM1 homolog, mRNA degradation associated)
- TMT1A (thiol methyltransferase 1A)
- KSR1 (kinase suppressor of ras 1)
- ZNRF1 (zinc and ring finger 1)
- CDCA4 (cell division cycle associated 4)
- DES (desmin)
- RABEP1 (rabaptin, RAB GTPase binding effector protein 1)
- SGMS2 (sphingomyelin synthase 2)
- GLRX (glutaredoxin)
- LYSMD2 (LysM domain containing 2)
- EPHB3 (EPH receptor B3)
- MCFD2 (multiple coagulation factor deficiency 2, ER cargo receptor complex subunit)
- MISP3 (MISP family member 3)
- ITGB3BP (integrin subunit beta 3 binding protein)
- MED10 (mediator complex subunit 10)
- SLC2A1 (solute carrier family 2 member 1)
- ANKRD12 (ankyrin repeat domain 12)
- BCL6 (BCL6 transcription repressor)
- SLC3A2 (solute carrier family 3 member 2)
- LRP5 (LDL receptor related protein 5)
- SOX4 (SRY-box transcription factor 4)
- CCDC138 (coiled-coil domain containing 138)
- AKAP6 (A-kinase anchoring protein 6)
- DPY30 (dpy-30 histone methyltransferase complex regulatory subunit)
- DDAH2 (DDAH family member 2, ADMA-independent)
- MED12L (mediator complex subunit 12L)
- SH3BP4 (SH3 domain binding protein 4)
- HSPA1L (heat shock protein family A (Hsp70) member 1 like)
- EHD2 (EH domain containing 2)
- FMNL3 (formin like 3)

Low expression (100):
HIPK2, UPP1, TRIB3, ABHD18, WDR5B, TIGD5, SMOX, MKS1, NR1D2, MFAP3, BOK, TMEM208, LRRC8B, TMC4, DHRS3, CR2, BTBD3, STC2, PLIN2, PLAAT3, FBXW4, DMWD, FAM3A, ADIPOR1, ENTPD2,
KCTD6, CETN1, LRIG3, NAA20, IRAG1, MID1IP1, TEDC2, EEF2KMT, SOX12, NPDC1, C14orf93, KLHL5, HOXB9, KRT222, PCK2, SNAPC3, COMTD1, NPEPL1, RFFL, ALG6, GALNT14, ATP5PF, SLC19A2, SLC7A11, EVL,
ZNF692, H2BC26, FDFT1, TSPAN4, FAM241A, RDH10, GPT2, MT-ND4, ALKBH5, RXRG, COMMD5, TOPORS, KLHDC2, PSAT1, GPCPD1, TMSB10, FAM135A, PRKAA2, AUNIP, SESN2, LRATD2, ZNF142, PGGHG, HBS1L, DALRD3,
ERC2, NRIP1, TIMM10, NAA38, PIGW, PRKCQ, UNC13C, ANK2, EIF2B4, VWDE, S100A14, PYCR2, CCDC9B, TMEM131L, BHLHA15, KMT2E, PAQR7, NRP1, DENND5A, GPANK1, SLC25A37, BEND7, TMEM134, MT1F, ASNS

Link: https://pubchem.ncbi.nlm.nih.gov/compound/4306515
